Organism: Homo sapiens
Source: CM4AI KOLF21J CRISPRi Gene Perturbation Atlas, Harmonizome

Up-regulated genes (231):
DHH, ULK1, BIN2, SRL, OGFR, AMN, SKOR2, METTL21C, COMMD4, NANOGNB, RNPEP, OR2L2, MRM2, ZBTB16, DNAAF1, GP1BB, IL17REL, CD248, NXPE1, CRX, SDSL, CHRFAM7A, C11orf86, TUBB1, MYBPC1,
GALNT9, FNDC8, TPBGL, UBE2QL1, EPCIP, CA5A, OLIG1, PTPRQ, CAMK2A, GPR6, ROBO2, OVOL3, ZSCAN5B, NCOR1, GPR34, RAET1G, NHLH1, MACROD2, MYPN, GATA6, KANK1, CLNK, TCF21, SNTN, RPA4,
HIGD1B, RBP4, SYCP2, BNIP5, CIST1, PLCXD2, NMUR1, CFAP45, KHSRP, POPDC2, KRT40, GCOM1, FBXO47, DKK1, AQP7, LRP11, SPEF1, GREP1, NYAP2, MARCOL, ANAPC16, UPK3BL2, SMIM47, RAG2, CNTN6,
ALPK2, C3orf22, LOX, CDKN2C, PIH1D2, VEGFD, PPP1R3A, FBXO39, ABCC6, C9orf43, ZNF90, ARHGDIG, NMT2, LRRC37A2, PLN, EEF1D, LONRF3, NOD2, CDC42EP2, GATA1, CAMP, CBARP, LRRC46, TNS4, CDHR4,
KLK12, TINAG, VWA8, BFSP2, ARHGEF38, LCNL1, ANKRD24, RABGGTA, DLK1, ESD, SUSD2, TBXT, SLFN12L, SNTB2, DPRX, TUSC3, SULT1A2, PPIL6, MCL1, CLDN5, OR2AG1, SUMF2, NHERF2, EVL, KAZALD1,
PARP10, PLP2, ITGB3BP, HTR1B, GPR37L1, PWWP2B, ZBTB21, FOXP2, CEBPE, DPAGT1, PANK3, ASGR2, MAP3K7CL, SGK2, TACR2, DUSP9, TNFRSF13B, RENBP, ARSH, HBB, BST2, LYZ, B3GNT6, MS4A3, RASD1,
KCNA2, PAX9, SLC9A3, KCNK4, TMEM63A, VCX3A, OXER1, ASB15, EDAR, SEC14L6, IGFALS, NAA11, SLC46A2, CIDEA, ADNP, FSCN3, ZMYND10, POM121C, SAXO2, PARP3, DMRT1, LY6L, C8orf48, PRSS53, C1GALT1,
FOXA1, SPINK4, LAMB3, CHRNB3, TAS2R43, ACKR2, GUCD1, PNMA5, BAIAP3, CCDC38, LGR5, IFITM10, PRH2, PDCD1LG2, ALDH8A1, H2AC17, PRR35, DEFB131B, GOLGA6L7, INCA1, MYF5, NOS2, ACSM5, SLC7A9, NETO1,
GLOD4, GPR149, PCDHB4, KCNK7, SAP30BP, ZNF441, OR14A16, ZNF488, FAM133A, ZNF365, KLK14, PRDM1, PON1, UBQLNL, KSR2, HADH, IL1B, MAP3K3, QPCT, CXCR6, INSL6, TMEM156, ADRA2A, SLC39A5, ARHGEF25,
DYDC1, RNASEH1, KLF9, LILRB5, MTTP, KRT77

Silenced gene: TFE3
